Gene list: LJP006 MDAMB231 3H-A443654-10
Species: Homo sapiens
Database: Enrichr library LINCS L1000 Chem Pert
Set type: genes differentially expressed after treatment with a drug or compound
Resource: https://clue.io/

Up-regulated or higher (45):
AKR1C2, ADGRL2, NUPR1, AHCY, CD300A, TUSC3, IDH2, ASRGL1, ROBO1, C1orf54, MAGEA3, AKR1B10, AKR1C3, ITM2A, ITM2C, SDC2, FKBP1B, PLAGL1, HOXC10, DACH1, MX2, IFITM1, PLS3, ZSCAN18, FABP1,
AKR1C1, RPS4Y1, ADA2, GUCY1B1, NPR3, ANXA4, PROM1, TSPAN13, SEL1L3, SPINK2, PADI2, CLCA1, THY1, WNT5A, NME4, LPAR6, PPP1R3C, BLNK, NREP, CD200

Down-regulated or lower (118):
- ADM (adrenomedullin)
- ADO (2-aminoethanethiol dioxygenase)
- ADRB2 (adrenoceptor beta 2)
- APOLD1 (apolipoprotein L domain containing 1)
- ARL4C (ARF like GTPase 4C)
- AURKA (aurora kinase A)
- BAG3 (BAG cochaperone 3)
- BMP4 (bone morphogenetic protein 4)
- BTG1 (BTG anti-proliferation factor 1)
- CALM1 (calmodulin 1)
- CCN1 (cellular communication network factor 1)
- CCNE2 (cyclin E2)
- CCNF (cyclin F)
- CD24 (CD24 molecule)
- CD9 (CD9 molecule)
- CDC25A (cell division cycle 25A)
- CDCA4 (cell division cycle associated 4)
- CDK5R1 (cyclin dependent kinase 5 regulatory subunit 1)
- CDKN1B (cyclin dependent kinase inhibitor 1B)
- CEBPB (CCAAT enhancer binding protein beta)
- CELF2 (CUGBP Elav-like family member 2)
- CHD1 (chromodomain helicase DNA binding protein 1)
- CHD7 (chromodomain helicase DNA binding protein 7)
- CHERP (calcium homeostasis endoplasmic reticulum protein)
- CITED2 (Cbp/p300 interacting transactivator with ED-rich tail 2)
- CST1 (cystatin SN)
- CXCL8 (C-X-C motif chemokine ligand 8)
- CYP1B1 (cytochrome P450 family 1 subfamily B member 1)
- DDIT4 (DNA damage inducible transcript 4)
- DNAJA1 (DnaJ heat shock protein family (Hsp40) member A1)
- DNAJB1 (DnaJ heat shock protein family (Hsp40) member B1)
- DUSP4 (dual specificity phosphatase 4)
- DUSP6 (dual specificity phosphatase 6)
- EFEMP1 (EGF-like fibulin extracellular matrix protein 1)
- F3 (coagulation factor III, tissue factor)
- FABP5 (fatty acid binding protein 5)
- FASTKD5 (FASTK mitochondrial RNA regulator 5)
- FN1 (fibronectin 1)
- FOSL1 (FOS like 1, AP-1 transcription factor subunit)
- FOXJ3 (forkhead box J3)
- FOXO1 (forkhead box O1)
- FOXO3 (forkhead box O3)
- GAL (galanin and GMAP prepropeptide)
- GEM (GTP binding protein overexpressed in skeletal muscle)
- GLUL (glutamate-ammonia ligase)
- GNAS (GNAS complex locus)
- GPATCH8 (G-patch domain containing 8)
- GSPT2 (G1 to S phase transition 2)
- HES1 (hes family bHLH transcription factor 1)
- HMGCS1 (3-hydroxy-3-methylglutaryl-CoA synthase 1)
- HSP90AA1 (heat shock protein 90 alpha family class A member 1)
- IDI1 (isopentenyl-diphosphate delta isomerase 1)
- IER3 (immediate early response 3)
- IER5 (immediate early response 5)
- IFI16 (interferon gamma inducible protein 16)
- IRS2 (insulin receptor substrate 2)
- JADE2 (jade family PHD finger 2)
- JUN (Jun proto-oncogene, AP-1 transcription factor subunit)
- KLF10 (KLF transcription factor 10)
- KLF2 (KLF transcription factor 2)
- KLF4 (KLF transcription factor 4)
- KLF6 (KLF transcription factor 6)
- LDLR (low density lipoprotein receptor)
- LRIG1 (leucine rich repeats and immunoglobulin like domains 1)
- LTF (lactotransferrin)
- MAFB (MAF bZIP transcription factor B)
- MAFF (MAF bZIP transcription factor F)
- MAT2A (methionine adenosyltransferase 2A)
- MCL1 (MCL1 apoptosis regulator, BCL2 family member)
- MED6 (mediator complex subunit 6)
- MYC (MYC proto-oncogene, bHLH transcription factor)
- NAMPT (nicotinamide phosphoribosyltransferase)
- NET1 (neuroepithelial cell transforming 1)
- NFIL3 (nuclear factor, interleukin 3 regulated)
- NFKBIA (NFKB inhibitor alpha)
- NGDN (neuroguidin)
- NKX3-1 (NK3 homeobox 1)
- NOTCH2 (notch receptor 2)
- NRIP1 (nuclear receptor interacting protein 1)
- NUP62 (nucleoporin 62)
- PFKFB3 (6-phosphofructo-2-kinase/fructose-2,6-biphosphatase 3)
- PHLDA1 (pleckstrin homology like domain family A member 1)
- PHLDA2 (pleckstrin homology like domain family A member 2)
- PLK2 (polo like kinase 2)
- PRDM2 (PR/SET domain 2)
- RBM15 (RNA binding motif protein 15)
- RBM34 (RNA binding motif protein 34)
- RBM38 (RNA binding motif protein 38)
- RHOB (ras homolog family member B)
- RPP38 (ribonuclease P/MRP subunit p38)
- RRM2 (ribonucleotide reductase regulatory subunit M2)
- SACS (sacsin molecular chaperone)
- SCAF8 (SR-related CTD associated factor 8)
- SECISBP2L (SECIS binding protein 2 like)
- SGK1 (serum/glucocorticoid regulated kinase 1)
- SLC20A1 (solute carrier family 20 member 1)
- SLC2A3 (solute carrier family 2 member 3)
- SLC7A5 (solute carrier family 7 member 5)
- SMAD3 (SMAD family member 3)
- SPRR3 (small proline rich protein 3)
- SPRY2 (sprouty RTK signaling antagonist 2)
- TACSTD2 (tumor associated calcium signal transducer 2)
- TFAP2C (transcription factor AP-2 gamma)
- TGFBR2 (transforming growth factor beta receptor 2)
- TGFBR3 (transforming growth factor beta receptor 3)
- TGIF1 (TGFB induced factor homeobox 1)
- TIPARP (TCDD inducible poly(ADP-ribose) polymerase)
- TNFAIP3 (TNF alpha induced protein 3)
- TUBB2A (tubulin beta 2A class IIa)
- TXNIP (thioredoxin interacting protein)
- WEE1 (WEE1 G2 checkpoint kinase)
- YBX3 (Y-box binding protein 3)
- YTHDF1 (YTH N6-methyladenosine RNA binding protein F1)
- ZBTB16 (zinc finger and BTB domain containing 16)
- ZFAND5 (zinc finger AN1-type containing 5)
- ZFP36L1 (ZFP36 like 1 zinc finger CCCH-type)
- ZFP36L2 (ZFP36 like 2 zinc finger CCCH-type)
- ZNF22 (zinc finger protein 22)
